Gene set: lhx8 18509161 newborn ovary lof mouse gpl1261 gds3254
Species: Mus musculus
Database: Enrichr library TF-LOF Expression from GEO
Study: GDS3254
Set type: genes differentially expressed after knockdown, knockout, mutation or overexpression of the named gene
Resource: http://www.ncbi.nlm.nih.gov/geo/

Up-regulated or higher (2045):
1010001B22Rik, 1110059G02Rik, 1500002C15Rik, 1520401O13Rik, 1700001L05Rik, 1700007L15Rik, 1700016H13Rik, 1700018B24Rik, 1700066C05Rik, 1700066M21Rik, 1700067P10Rik, 1700116B05Rik, 1810044D09Rik, 2200002J24Rik, 2310007J06Rik, 2310007O11Rik, 2310022B05Rik, 2310057M21Rik, 2410006H16Rik, 2610318N02Rik, 2810403G07Rik, 2900034C19Rik, 2900054C01Rik, 3100002H20Rik, 4833420G17Rik,
4921524J17Rik, 4930518F22Rik, 4930570G19Rik, 4933407L21Rik, 5430437J10Rik, 5730437C12Rik, 5830490A12Rik, 6030458C11Rik, 6230424C14Rik, 8030476L19Rik, 9330102E08Rik, 9430087B13Rik, A130010J15Rik, A430005L14Rik, A730054J21Rik, A930007A09Rik, Abca1, Abcb1a, Abcb9, Abcc1, Ablim1, Abtb3, Acaca, Acap1, Acat1,
Acbd4, Acp2, Acp3, Acsbg3, Actr2, Adam10, Adam12, Adam22, Adamts5, Adamts6, Adamtsl4, Adamtsl5, Adgrb2, Adgrb3, Adgrf5, Adgrg6, Adipor1, Adra2a, ADSS, Aebp1, Aen, Afg2a, Agfg2, Agr3, Ahnak2,
AI314180, AI415636, AI448005, AI464221, AK016930, Ak1, Ak4, Akap17b, Akirin1, Akirin2, Akr1c14, Akr1c19, Akr1cl, Alcam, Aldh1a1, Aldh9a1, Alg13, Alkbh5, Alx1, Alyreffm1, Amacr, Amot, Amotl1, Anapc1, Anapc15,
Angel2, Angptl4, Ank3, Ankle2, Ankra2, Ankrd50, Ano6, Anp32a, Anxa5, Anxa6, Anxa7, Ap1ar, Ap1s1, Ap3m1, Apcdd1, Apeh, Api5, Aplp1, Aplp2, Apoe, Apoo, Appl1, Aprt, Ar, Arap2,
Arel1, Arfgef2, Arfgef3, Arhgap12, Arhgap20, Arhgap29, Arhgap8, Arhgef16, Arid2, Arih1, Arl4c, Arl6ip1, Arl8b, Armc1, Armc8, Arpc5l, Art4, Arxes2, Asb8, Ascl2, Asgr2, Asxl3, Asz1, Atad1, Atf2,
Atf6, Atg3, Atg4b, Atg5, Atoh8, Atp13a3, Atp1a2, Atp23, Atp2c1, Atp6v0a1, Atp6v1c1, Atp6v1d, Atp6v1h, Atp8a2, Atrnl1, Atrx, Atxn7l3b, AU015619, AU015836, AU020206, AU067772, Aurkaip1, AV011805, AV232053, AV264531,
AV342748, AV362907, AV382158, Aven, AW123068, AW550321, AW551984, AW553625, AW554761, B230114P17Rik, B3gnt2, Bace1, Bag4, Banf1, Baz1a, Baz2b, BB031367, BB036443, BB045448, BB067518, BB076251, BB084839, BB148426, BB199265, BB201845,
BB204151, BB279146, BB283702, BB364131, BB364454, BB377980, BB476471, BB483068, BB525091, BB701997, BB749667, BB764479, BB765875, BB771206, BB776065, Bbs4, Bbs7, Bbx, BC022960, BC055324, BC096441, Bcap31, Bcar3, Bcl2, Bcl2l11,
Bcl2l12, Bcor, Bcs1l, BE687142, BE951554, BE952563, BE980518, BG065683, BG066242, BG066878, BG067940, BG068967, BG069607, BG069970, BG072027, Bgn, Bicd2, Bin1, Blnk, Bloc1s5, Bltp1, Bltp2, Blzf1, BM115624, BM118846,
BM205530, BM209124, BM228768, BM232656, BM240069, Bmp15, Bnip2, Bpgm, Bpnt1, BQ176966, BQ268415, Braf, Brcc3, Brf2, Brsk2, Btbd1, Bub1, Bzw1, Bzw2, C030008P14Rik, C030046G05, C1galt1, C1qtnf4, C430049A07Rik, C530014P21Rik,
C77370, C87490, C8b, C9, C9orf72, Ca12, Cab39l, Cacng4, Calcb, Calr, Calu, Camk2d, Camkk2, Camta1, Canx, Cap2, Capg, Capn6, Capns1, Caprin1, Card11, Carmil1, Cars2, Casz1, Catsperz,
Cav3, Cavin2, Cbfa2t3, Cbln1, Cbx6, Cby2, Ccbe1, Ccdc117, Ccdc141, Ccdc172, Ccdc18, Ccdc186, Ccdc201, Ccdc61, Ccdc73, Ccdc80, Ccdc91, Ccdc92, Ccdc93, Ccm2, Ccnb1ip1, Ccnc, Ccnd1, Ccnh, Ccni,
Ccno, Cd14, Cd164l2, Cd4, Cd47, Cd55, Cd55b, Cd68, Cd82, Cd93, Cdc27, Cdc34, Cdc42bpa, Cdk2ap1, Cdk7, Cdkn1b, Cdkn2a, Cdkn2aip, Cdon, Cds1, Cdv3, Cdyl, Ceacam1, Cecr2, Cela3b,
Celf2, Celf4, Cenpm, Cenpv, Cep120, Cep162, Cep44, Cep55, Cep78, Cep83, Cers4, Ces2g, Cetn4, Cfap97, Cfl2, Chchd10, Chchd6, Chd1, Chek1, Chfr, Ciao1, Ciao2a, Cisd1, Ckb, Clca1,
Clca2, Clcn3, Clcn4, Clcn5, Clcn6, Cldn3, Cldn7, Clec11a, Clic6, Clip4, Clmn, Clmp, Clta, Clybl, Cmas, Cnn2, Cnnm2, Cnnm4, Cnot2, Cnot6, Cnpy1, Cnpy2, Cnrip1, Cntn4, Cog6,
Col11a1, Col12a1, Col14a1, Col1a2, Col5a2, Col5a3, Col6a2, Col6a3, Commd4, Copg2os2, Cops6, Copz2, Coq10b, Coq8a, Cotl1, Cox7a1, Cpeb1, Cpeb3, Cphx1, Cpne3, Cpt1c, Cracr2b, Creb3l2, Crebrf, Creld2,
Crip2, Crispld1, Crnkl1, Crygb, Crygc, Crygd, Csde1, Csf1r, Csnk1g3, Csnk2b, Csrnp2, Csrp1, Csrp2, Ctla2b, Ctla4, Ctnna2, Ctnna3, Ctsk, Ctsz, Ctxn1, Ctxn3, Cul4b, Cul5, Cutc, Cux2,
Cwc22, Cxadr, Cxcl12, Cyb561d2, Cyb5b, Cyb5r3, Cyct, Cyp19a1, Cyp2d22, Cyth4, D030056L22Rik, D10Wsu159e, D16Ertd472e, D17H6S56E-5, D230038C21, D3Ertd508e, D430040D24Rik, D6Ertd474e, D8Ertd738e, D930003E18Rik, Daam1, Dab1, Dazl, Dbndd1, Dcaf1,
Dcaf13, Dcaf17, Dcaf4, Dcaf8, Dcbld2, Dclk1, Dcn, Dctn4, Dcun1d1, Dcun1d3, Ddias, Ddr2, Ddx10, Ddx20, Ddx4, Ddx50, Decr1, Dedd, Degs1, Dek, Dennd10, Dennd1b, Denr, Derl3, Desi1,
Dgkb, Dgkd, Dhrs2, Dhrsx, Dhx30, Dhx36, Dhx40, Dicer1, Dio2, Dixdc1, Dlgap5, Dlx5, Dmd, Dmrta1, Dnaja3, Dnajc2, Dnajc21, Dnttip2, Dock9, Dpf3, Dph3, Dpp10, Dppa3, Dppa4, Dpt,
Drc11, Drc8, Dsg2, Dtwd2, Dtx2, Dus1l, Dusp12, Dusp14, Dusp3, Dusp7, Dvl2, Dyrk2, Dzip3, E2f5, Ebf2, Ebp, Ece1, Echdc3, Ecm1, Edrf1, Eea1, Eef1e1, Eeig2, Efcab12, Efemp2,
Efna3, Efna4, Efnb2, Efnb3, Egr4, Ehd2, Ei24, Eid1, Eif2b3, Eif3a, Eif4e, Eif4ebp2, Eif5, Eif5a2, Elac2, Elavl1, Elavl2, Elmod1, Elovl6, Elp4, Elp5, Emc1, Eml6, Eno2, Eno4,
Enpp3, Enpp6, Entpd3, Eogt, Epb41l2, Epb41l5, Epha5, Epm2aip1, Eppk1, Erbb3, Ermp1, Esam, Esco2, Esr1, Esrp1, Esyt3, Etaa1, Etf1, Exoc6, Exosc1, Exosc7, Exosc8, Exosc9, Ezh1, F2rl3,
Fabp4, Fads2, Fahd2a, Fam107a, Fam110c, Fam111a, Fam114a1, Fam117b, Fam174b, Fam181b, Fam193a, Fam53a, Fam72a, Fam90a1b, Fam91a1, Fam98b, Fancd2, Fanci, Fastkd1, Fastkd2, Fbln2, Fbn1, Fbxl14, Fbxl3, Fbxo21,
Fbxo28, Fbxw11, Fbxw14, Fbxw28, Fbxw4, Fdft1, Fes, Fgd4, Fgf1, Fgf7, Fgf9, Fgfr1, Fh1, Fhip1a, Figla, Filip1, Fip1l1, Fis1, Fkbp10, Fkbp1a, Fkbp5, Fkbp6, Fkbpl, Fktn, Flrt2,
Fmnl3, Fmo2, Fmod, Fmr1, Fmr1nb, Fn1, Fndc1, Fndc10, Fndc7, Focad, Fosl2, Foxn2, Foxp1, Foxp2, Frem2, Frrs1l, Fst, Fstl1, Ftl2-ps, Fus, Fxr1, Fxyd4, Rufy3, Fyn, Fyttd1,
Fzd2, Fzd5, G2e3, G3bp2, Gabpb1, Gabpb2, Gabrb2, Gabrp, Galm, Galnt1, Galnt4, Gapvd1, Gas1, Gas2l3, Gas5, Gata2, Gata4, Gata5, Gatm, Gbe1, Gbp8, Gcm2, Gcnt2, Gdap2, Gdpd1,
Gdpd3, Gdpd5, Gfer, Gfm2, Gid4, Gimap1, Ginm1, Gkap1, Glb1l2, Glcci1, Glce, Gli3, Gm15417, Gm17396, Gm17767, Gm19277, GM19310, GM19361, GM19865, Gm266, GM2818, Gm4354, Gm527, Gm5526, Gm5817,
Gm7969, Gm8801, Gmcl1, Gmds, Gmps, Gna14, Gnai2, Gnas, Gnl2, Golga4, Golga5, Golph3, Gpam, Gpbp1, Gpbp1l1, Gpc3, Gpc4, Gpc6, Gpcpd1, Gphn, Gpr137c, Gpr143, Gpr15, Gpr180, Gpr88,
Gprc5b, Gramd2b, Grb10, Grem2, Gria1, Grid2, Grip1, Grk6, Grn, Gsn, Gstm5, Gtf2e2, Gtf2h4, Gtf3c4, Gtse1, Gtsf1, Gucy1b1, Gusb, Gsr, Hacd3, Hadhb, Haghl, Hand2, Hapstr1, Has2,
Haus3, Hbs1l, Hccs, Hdac9, Hdgfl3, Hebp2, Heca, Hdc, Hecw1, Helq, Herc2, Herpud2, Hexd, Hey2, Hhat, Hif1a, Higd1a, Higd1b, Hip1, Hip1r, Hmces, Hnrnpa1, Homer1, Cpd, Hook3, Hoxa7,
Hoxa9, Hoxb3, Hoxb5, Hoxc6, Hs6st2, Hsd3b1, Hsdl2, Hspa13, Hspa4l, Hspb8, Hsph1, Htatsf1, Htr1f, Htra1, Huwe1, Id4, Idh1, Idh2, Idh3a, Ids, Ifi213, Ifi27, Ifit1bl1, Ifit1bl2, Ifitm1,
Ifitm2, Ifitm3, Ift20, Ift27, Ift80, Igf1, Igfbp4, Igsf11, Ikbip, Ikbkg, Ikzf4, Il18, Il22b, Il4ra, Immt, Ina, Inafm1, Inava, Ing1, Inha, Inhbb, Inka1, Insig1, Rif1, Ints4,
Ints6, Ints8, Ip6k1, Ipmk, Ippk, Irag1, Irak4, Irf2bp2, Irf6, Irgq, Irs4, Irx3, Itga4, Itga6, Itih2, Itm2a, Itpr1, Itpr3, Itsn1, Ivns1abp, Iws1, Jag2, Jarid2, Jkamp, Kalrn,
Katnal1, Katnbl1, Kbtbd6, Kcna1, Kcna2, Kcne4, Kcnh1, Kcnj8, Kcnj9, Kctd3, Kdelr3, Kdf1, Kdm1b, Kdm5b, Kdr, Kif16b, Kif1c, Kif23, Kif2a, Kif3a, Kif4, Kif5c, Kifbp, Kit, Kitl,
Klc1, Klf3, Klf9, Klhl14, Klhl15, Klhl23, Klk8, Kmt5b, Knstrn, Kntc1, Kpna2, Kpna6, Krt19, Krt79, Ktn1, Kyat3, L1cam, L3mbtl2, Lad1, Lama5, Lamb2, Lancl1, Large2, Larp4, Lbx2,
Ldha, Ldhb, Ldhc, Dld, Lexis1, Lgi2, Lhx8, Lhx9, Limch1, Limd1, Lin52, Lipa, Lipt1, Lix1l, Lman2, Lmo4, Lmo7, Lnx1, LOC100045148, LOC100505173, LOC665506, Lockd, Lonrf1, Lonrf3, Lox,
Lpp, Lrba, Lrrn4, Lrg1, Lrig3, Lrp1, Lrp11, Lrp2, Lrr1, Lrrc40, Lrrc4b, Lrrc74b, Lrrc9, Lrrcc1, Lsm1, Lsm14b, Lsm2, Lsp1, Ltbp4, Ltn1, Ltv1, Ly6e, Ly6h, Ly86, Lyar,
Lypd6, Lyrm4, Macrod1, Madcam1, Maff, Mageb16, Magee1, Mal, Manbal, Maob, Map1a, Map2k6, Map3k14, Map3k3, Map3k4, Map3k5, Map4k4, Map7, Map7d2, Mapk10, Mapk12, Mapk6, Mapk8, Mapk9, Marchf5,
Marchf7, Marco, Mark1, Marveld1, Marveld2, Mat2b, Mbnl1, Mbnl3, Mboat1, Mboat2, Mcam, Mcfd2, Mcm3, Mcm7, Mcm8, Mcoln1, Mcph1, Mctp2, Mcu, Mdfic, Mdm2, Mdrl, Mea1, Meak7, Mecom,
Mecr, Med1, Med10, Med14, Med17, Med19, Med4, Meox2, Mep1a, Mesd, Met, Metap2, Mettl24, Mettl4, Mettl5, Mfhas1, Mfsd1, Mfsd8, Mgll, Mgst3, Mid1, Mien1, Mier3, Mif4gd, Miga2,
Mims1, Mindy1, Mindy2, Mindy3, Mipep, Mis18a, Mis18bp1, Misfadt, Mkrn2, Mlh3, Atr, Mmachc, Mmadhc, Mmp2, Mob2, Morc3, Morf4l2, Morn2, Morn5, Mphosph6, Mphosph8, Mpi, Mrc1, Mreg, Mrgprf,
Mroh1, Mrpl15, Mrpl2, Mrpl32, Mrpl35, Mrpl44, Mrpl54, Mrpl55, Mrps17, Mrps2, Mrps22, Ms4a1, Ms4a7, Msln, Mst1r, Msx1, Msx2, Mta3, Mterf4, Mtfr1l, Mtm1, Mtmr7, Mtmr9, Mtnap1, Mtrex,
Mtss1, Mtus1, Musk, Mvp, Mxra8, Mybl2, Mybpc1, Mycbp, Mycbp2, Myg1, Mynn, Myo10, Myo1c, Myo1f, Myo5b, Myocd, Myoz1, Myrip, Myt1l, Naa11, Naa35, Nabp1, Nadk2, Nae1, Naga,
Nagk, Nampt, Nanos1, Nap1l1, Napg, Nars2, Nat8f2, Nat8f4, Naxe, Ncapg, Nck2, Ndfip1, Ndrg1, Ndrg4, Ndufs3, Ndufs5, Nedd1, Nedd4l, Negr1, Nek1, Nelfa, Neto1, Nfatc2, Nfe2l3, Nfib,
Nfix, Nfkbie, Nfkbil1, Niban1, Ninj1, Nipa1, Nkd2, Nln, Nlrp4c, Nmd3, Nmnat3, Nmt2, Nnmt, Nobox, Noc3l, Nol8, Nopchap1, Nos1, Notum, Nox4, Npc2, Npnt, Cnp, Npr3, Nptx2,
Nr0b1, Tec, Nras, Nrep, Nrg1, Nrip2, Nrp1, Nsf, Nt5c, Nt5c3, Ntn1, Ntrk2, Nubpl, Nucb1, Nucks1, Nudcd1, Nudcd2, Nudt14, Nudt22, Nudt4, Nup133, Nup155, Nup54, Nup58, Nup88,
Nup93, Nup98, Nupr1, Lnpk, Nvl, Nxn, Oaf, Oaz2, Ofd1, Oga, Ogfr, Ogt, Olah, Olfml3, Omg, Opa1, Ophn1, Orc1, Orc2, Orc3, Orc5, Osr2, Ostm1, Otud1, Otud4,
Otud5, Oxr1, P2ry14, P4hb, Pacc1, Pacrg, Pacrgl, Pacsin2, Paf1, Paip1, Pak1ip1, Pakap, Palb2, Paox, Papola, Pappa2, Pard3, Parl, Parp3, Parp4, Pawr, Pbx1, Pcbp4, Pcca, Pcdh10,
Pcdhb20, Pcgf5, Pcgf6, Pcmt1, Pdcd2, Pdcd2l, Pdcd6ip, Pdcd7, Pdcl2, Pde2a, Pde3b, Pde8b, Pdgfb, Pdgfc, Pdgfra, Pdgfrb, Pdhx, Pdk1, Pdk3, Pdlim2, Pdp1, Pdpk1, Pds5a, Pdxk, Pdzd2,
Pdzd4, Pdzk1, Pdzk1ip1, Pea15a, Pear1, Peds1, Peli1, Pemt, Per3, Pex11a, Pex19, Pex3, Pf4, Pfkl, Pgap4, Pgbd5, Pggt1b, Phactr1, Phax, Phb1, Phf13, Phf20, Phf3, Phf7, Phtf2,
Pias2, Pif1, Pigk, Pigt, Pik3c2a, Pik3r1, Pik3r4, Pink1, Pinlyp, Pip5k1b, Pitpnb, Pitpnc1, Piwil2, Pja2, Pkd2l2, Pkdcc, Pkp2, Pkp3, Pla2g1b, Pla2g4e, Plaa, Plagl1, Plcg2, Pld6, Plekha8,
Plekhb2, Plekhh2, Plekho1, Plekhs1, Plet1, Plp2, Plpp3, Ccn3, Plxnc1, Pml, Pmm1, Pnldc1, Pnliprp1, Pnma5, Pno1, Pnp, Poglut1, Polb, Pole2, Poli, Polr1e, Polr1has, Polr2g, Polr3c, Polr3g,
Pop5, Pou4f1, Ppara, Ppat, Ppfibp2, Ppih, Ppil4, Ppip5k2, Ppm1h, Ppp1r11, Ppp2ca, Ppp2r1a, Ppp3cb, Ppp3cc, Ppp4r3a, Ppp6c, Pramel13, Prc1, Prdm5, Prdm9, Prelid1, Prex1, Prickle4, Prkab2, Prkag2,
Prkar2b, Prkcb, Prkd1, Pkd2, Prkd3, Prkg1, Prmt3, Prmt7, Prnd, Prokr2, Pros1, Prps1, Prps1l3, Prpsap2, Prr5l, Prrg1, Psat1, Psenen, Psip1, Psma8, Psmb7, Psmd10, Psmd2, Psmd6, Psme1,
Psrc1, Pstk, Ptbp2, Ptch1, Ptdss2, Ptger3, Ptger4, Ptgs1, Pth1r, Ptms, Ptpre, Ptprj, Purb, Purg, Pus10, Pxmp2, Pycr2, Pygl, Qng1, Qprt, Qsox1, Rab11b, Rab14, Rab17, Rab21,
Rab22a, Rab32, Rab3d, Rabep1, Rabgap1, Rabl3, Rac3, Rad50, Rad54l2, Ralbp1, Ramp2, Ramp3, Ran, Ranbp17, Ranbp9, Rap1b, Rarb, Rarres2, Rars1, Rars2, Rasa1, Rasd1, Rasgef1b, Rasgrp3, Rasl11b,
Rassf10, Rbakdn, Rbm18, Rbm26, Rbm38, Rbm44, Rbm45, Rbpms, Rbpms2, Rcn3, Rdx, Rec114, Reg3b, Relch, Rell1, Rem1, Reno1, Rest, Retreg1, Rev3l, Rfc5, Rfk, Rftn2, Rgs2, Rhoq,
Rhot1, Rhox2a, Rhox5, Rhox9, Rhpn2, Ribc1, Rimkla, Rimklb, Rims1, Rims3, Riox2, Ripor2, Rit1, Rlim, Rmdn3, Rmnd5a, Rnf112, Rnf114, Rnf115, Rnf141, Rnf146, Rnf157, Rnf17, Rnf170, Rnf19b,
Rnf2, Rnf38, Rnf8, Rnls, Ro60, Rock1, Ror1, Rpap2, Rpl11, Rpl13, Rpl36, Rpl7l1, Rpp25l, Rprd1a, Rprd2, Rps13, Rps16-ps2, Rps17, Rps4l, Rps6, Rps6ka3, Rps6ka6, Rps9, Rras2, Rreb1,
Rspo2, Runx1, Rybp, S100a1, S100a11, S100a13, S100a6, S1pr2, Sack1h, Sall1, Sall4, Samd9l, Sanbr, Sap18b, Sapcd1, Sar1a, Sass6, Satb2, Sbspon, Sc5d, Scaf11, Scamp1, Scaper, Scarb2, Scarf2,
Scin, Scml2, Scpep1, Sdc3, Sec11c, Sec22a, Sec23a, Seh1l, Selenbp1, Selenom, Selenot, Sema3a, Senp2, Senp8, Septin3, Septin7, Septin8, Serbp1, Serhl, Serinc2, Serp2, Serpinb1a, Serpinb6a, Serpinb9, Serpinf1,
Serping1, Sestd1, Setd4, Setdb2, Aig1, Sfr1, Sfrp2, Sfrp4, Sft2d2, Sftpd, Sfxn2, Sgk3, Sgpl1, Sgpp2, Sgsm1, Sh3bgrl2, Sh3bgrl3, Sh3gl1, Sh3glb1, Sh3kbp1, Shcbp1l, Shisa3, Shisa5, Shisa6, Shoc2,
Shroom2, Shtn1, Siah2, Sik3, Sin3a, Sin3b, Sirpa, Six3os1, Skp1, Slain1, Slc12a6, Slc12a7, Slc15a2, Slc15a4, Slc16a5, Slc16a6, Dda1, Slc1a3, Slc22a13, Slc23a2, Slc25a15, Slc25a24, Slc25a30, Slc25a31, Slc25a33,
Slc25a53, Slc27a2, Slc2a1, Slc30a3, Slc30a5, Slc37a3, Slc40a1, Slc44a4, Slc45a3, Slc4a1ap, Slc4a8, Slc67a1, Slc6a15, Slc6a20b, Slc6a9, Slc72a1, Slc7a11, Slc7a5, Slc8a1, Slc9a5, Slc9b1, Slco1a4, Slit3, Slitrk1, Slitrk4,
Slmap, Smad3, Smad6, Smarca5, Smc1b, Smc4, Smc6, Smg8, Smim14, Smim22, Smim48, Smndc1, Smoc2, Smpdl3b, Smyd4, Snapin, Sncaip, Snf8, Snhg1, Snhg8, Snx18, Snx24, Soat1, Socs3, Sod2,
Sohlh1, Sohlh2, Sostdc1, Sox11, Sox15, Sox17, Spa17, Spaca7b, Spag1, Spast, Spata1, Spata33, Spats2, Spcs2, Specc1, Spg11, Spice1, Spidr, Spon2, Spr, Sptbn2, Sptlc1, Sqor, Srbd1, Add1,
Srpk1, Srrd, Srsf10, Srsf2, Ssr2, St13, St3gal3, St3gal5, St8sia2, Stam2, Stambpl1, Stat3, Stau2, Stc1, Stk3, Stk31, Stk32a, Stk36, Stk38, Stk38l, Stmn2, Ston1, Stox2, Stradb, Strbp,
Strn, Stt3b, Stx17, Stx8, Stxbp2, Suclg2, Suv39h2, Svip, Swt1, Sybu, Syce1, Syce2, Sycp1, Sycp3, Syne1, Synj2bp, Synpo2, Syt13, Sytl4, Tacstd2, Taf10, Taf1b, Taf4b, Taf5, Taf7,
Tagln2, Tamalin, Tbc1d15, Tbc1d19, Tbc1d7, Tbc1d8, Tbcb, Tbk1, Tbx3, Tcea2, Tcerg1, Tcf24, Tcf4, Tcfl5, Tcl1, Tcl1b1, Tcp10c, Tcta, Tdg, Tdp2, Tdrd1, Tdrd3, Tdrd5, Tdrkh, Tdrp,
Tead1, Telo2, Tenm3, Tent2, Tent5c, Terb1, Terb2, Tesc, Tex10, Tex11, Tex12, Tex13b, Tex14, Tex2, Tfb1m, Tfrc, Tgfbi, Tgfbr1, Tgfbr2, Tgm2, Tgoln1, Th, Thap12, Thbs3, Thnsl1,
Thoc3, Thrsp, Thsd4, Thumpd1, Thumpd3, Thy1, Tia1, Tigar, Tigd2, Timm10b, Timm23, Timmdc1, Timp2, Timp3, Tinf2, Tiparp, Tjp3, Tlcd2, Tle3, Tle4, Tle6, Tll1, Tm2d2, Tm2d3, Tm4sf1,
Tm9sf3, Tm9sf5, Tmbim1, Tmcc1, Tmcc3, Tmem106a, Tmem11, Tmem120b, Tmem125, Tmem129, Tmem132c, Tmem135, Tmem14c, Tmem181c-ps, Tmem183a, Tmem184a, Tmem186, Tmem222, Tmem248, Tmem26, Tmem50b, Tmem97, Tmprss2, Tmtc1, Tmtc4,
Tnfaip1, Tnfrsf12a, Tnxb, Tomm22, Tomm40, Top1mt, Top2b, Tor1a, Tox3, Lcp1, Tph2, Tpi1, Tpm1, Tpm2, Tpp2, Tprkb, Tpst1, Trappc13, Trappc2, Trappc6a, Trappc8, Trim2, Trim23, Trim37, Trim60,
Trim75, Trio, Trip10, Trip12, Trip6, Trmt10a, Trp53inp1, Trp63, Trpm5, Trps1, Tshz1, Tshz2, Tshz3, Tsn, Tspan11, Tspan4, Tspyl3, Ttc3, Ttl, Ttll4, Ttyh2, Twist1, Twist2, Txlng, Txn1,
Txndc17, Txnrd3, Uap1l1, Ube2c, Ube2d3, Ube2f, Ube2n, Ube2s, Ube2u, Ube4a, Ube4bos1, Ublcp1, Ubqln4, Ubr3, Ubtd2, Uchl1, Ucma, Uggt2, Ugp2, Unc13c, Unc45a, Unc5b, Upf2, Upk1b, Upk3b,
Uprt, Uqcrc2, Uri1, USP-PS, Usp15, Usp16, Usp24, Usp28, Usp31, Usp32, Usp7, Usp8, Usp9x, Utp4, Utrn, Uxt, Vamp3, Vamp8, Vcan, Vdac1, Vegfd, Vldlr, Vma21, Vma22, Vnn1,
Vopp1, Vps13a, Vps26a, Vps29, Vps35, Vps37c, Vps41, Vps4a, Vps8, Vrk1, Vrtn, Vwa8, Wbp11, Wdr17, Wdr33, Wdr36, Wdr37, Wdr47, Wdr48, Wdr6, Wdr62, Wdr77, Wee1, Wfdc1, Wfdc15a,
Wfdc2, Wfikkn2, Wnk3, Wnt7a, Wt1, Wwc1, Wwp1, Xlr4a, Xlr4c, Xpo4, Xpo7, Xrcc4, Xrcc5, Xrcc6, Xtbd1, Ybx1, Yif1a, Yipf6, Ypel5, Yrdc, Ywhab, Ywhag, Zbed3, Zbtb10, Zbtb11,
Zbtb18, Zbtb20, Zbtb26, Zbtb32, Zbtb43, Zbtb44, Zbtb46, Zc3h14, Zcchc2, Zcchc8, Zdhhc13, Zdhhc16, Zfand5, Zfat, Zfhx4, Zfp111, Zfp185, Zfp217, Zfp281, Zfp282, Zfp286, Zfp329, Zfp382, Zfp438, Zfp444,
Zfp469, Zfp521, Zfp595, Zfp597, Zfp608, Zfp61, Zfp655, Zfp715, Zfp764, Zfp936, Zfx, Zg16, Zkscan1, Zkscan3, Zmat3, Zmynd11, Zscan22, Zswim3, Zwilch
